# GPR87 knockdown 96h HEPG2

Organism: Homo sapiens
Source: Enrichr library L1000 Kinase and GPCR Perturbations
Set type: genes differentially expressed after knockdown, knockout, mutation or overexpression of the named gene
Resource: https://clue.io/

Up-regulated or higher (300):
A4GALT, ABCA5, ABCD4, ABHD6, ACHE, ACRV1, ACSBG2, ACTL7A, ADAM18, ADAM22, ADAM8, ADGRE3, ADGRV1, ADH1C, ADH5, ADORA1, AFF2, AFF4, AKAP6, ALDOB, ALPI, ANO10, APBA1, APOBEC2, ARHGAP28,
ARHGAP32, ARHGAP5, ARSA, ASCL3, ATG10, ATN1, ATP2A1, ATP8B1, ATRX, ATXN3, ATXN8OS, B3GALT5, BAZ2B, BBS9, BMP10, BRAF, BTG4, C3orf36, C6orf120, C8B, CA7, CAB39L, CASP10, CCDC33, CCKAR,
CCZ1, CDC123, CDC37, CDK2AP2, CEP57, CFAP69, CFAP70, CFAP74, CHAT, CHRM3, CHRNA2, CNN1, CORT, CRELD1, CST2, CST5, CTIF, CTRB2, CYLC1, CYP2B6, CYP2C18, DAGLA, DALRD3, DDX4, DDX41,
DENND2D, DGCR11, DHRS12, DKFZP547G183, DNAJC28, DOP1B, DPF3, DRC4, DRP2, DYM, DYNC1LI2, EDN2, EDRF1, EIF4E, ELP5, EMC1, EPS15L1, F2, FAM182B, FAM20B, FAM224A, FBN2, FCAR, FCGR1A, FFAR3,
FGF21, FIRRM, FLJ11292, FMO6P, FOXN3, G6PC1, GBX1, GC, GCK, GDF5, GJA8, GKN1, GLP1R, GOLIM4, GPR3, GRK4, GRM7, GSTM4, GTPBP1, GUCY1A2, HAUS7, HCG4B, HCG9, HCN4, HIVEP3,
HMGB3, HOXC11, HS3ST3B1, HSPB1, HTR4, ICAM5, IFNA17, IFNA21, IFT54, IFT88, IHH, IKZF1, IL1RAPL2, IL25, IL3, IL33R, IMPG1, ITFG2, ITPK1, IZUMO4, KAT5, KAT6B, KCNE2, KCNIP1, KIF16B,
KIF25-AS1, KIT, KLF13, KLHL35, KLK15, KNG1, KRT12, KRTAP2-4, L1CAM, L3MBTL1, LAS1L, LINS1, LOC100130331, LOC100506571, LOC220594, LOC389906, LOC728855, LOC92249, LPCAT4, MAP3K3, MAPK4, MBD1, MC3R, MIP, MRE11,
MRPS14, MS4A5, MSRA, MUC6, MXD3, MYO1E, N4BP3, NCR2, NEU3, NIPBL, NPRL3, NPY2R, NR6A1, NXF2, ONECUT1, OR1D2, OR1E1, PACRG, PAPPA2, PAX1, PCCA, PCSK6, PENK, PFKM, PID1,
PLA2G1B, PLCH1, PNLIPRP1, PNLIPRP2, POLH, POU2F2, POU3F1, PPFIA1, PPP1R15A, PRAMEF10, PRDM14, PRM1, PRR14L, PSD3, PSG2, PSKH1, PTPN2, RAD52, RALGDS, RARB, RCVRN, RESF1, RFC2, RFPL3S, RFX3,
RPA4, RPL10A, SAG, SCN8A, SEC14L3, SEMA3D, SFI1, SH2B2, SHCBP1L, SIAH1, SLC11A2, SLC12A4, SLC17A4, SLC26A10P, SLC5A5, SMARCA2, SNRNP35, SOCS7, SORBS2, SPATA31C2, SPIN2A, SRD5A3, SREK1, SSTR4, STAP2,
STX2, SYF2, TBL1X, TCF25, TEX15, TF, TIMM17B, TMEM143, TMEM8B, TNFRSF14, TNRC6B, TOB2, TRAPPC6A, TRIM10, TTC19, TTPAL, TUBA4B, UBC, UBQLN4, ULBP1, UNC5C, USP22, USP27X, USP29, VAV2,
VGLL3, VILL, VPS53, WDR73, WHR1, XIAP, YIPF3, ZC2HC1C, ZER1, ZFHX4, ZFP2, ZNF132, ZNF133, ZNF160, ZNF214, ZNF23, ZNF254, ZNF322P1, ZNF35, ZNF695, ZNF770, ZNF771, ZNF821, ZNF839, ZNRF4

Down-regulated or lower (300):
A2M, ABT1, ACADL, ACADVL, ADAM19, ADGRL1, ADI1, ADRA1A, ADSL, AHR, ALOX12B, AMN, ANAPC1, ANK1, ANKRD26, APBA3, APEX1, ARHGEF10L, ARPP19, ASAP3, ASF1B, ATR, ATRAID, AURKA, BAZ2A,
BORA, BPESC1, BRPF1, BTF3, C14ORF56, C2CD2L, CABP2, CACNG1, CALCA, CASKIN2, CASQ2, CBLL1, CCDC82, CCN2, CD2, CD3G, CDC27, CDH15, CERNA1, CHRNB3, CNPY4, COL19A1, COL5A2, COPS7B, CORO1C,
CPEB3, CPLX2, CREM, CRHR2, CRYBA4, CRYGC, CSTF1, CT62, CXCR3, CYP2C19, DAZAP2, DCAKD, DDX28, DDX39A, DHX57, DNAJC8, DPYSL4, DRD3, DRD4, DTX4, DYRK1B, E2F6, EFEMP2, EIF1, EIF2AK2,
EIF4A3, ELF2, ELK4, ENTPD2, EXO1, EXOSC9, FAM120A, FASTKD2, FECH, FHL3, FHL5, FILIP1L, FN1, FNTB, FOSL2, FOXL1, GAGE1, GCLM, GDF15, GDNF, GHSR, GLRA1, GNA11, GNAI3, GNAS,
GNG10, GORASP2, GPATCH4, GPR176, GPR31, GTF3C3, GYPE, GZMH, GZMM, H4C1, HIRIP3, HOXA4, HPRT1, IARS2, IDH1, IDI2-AS1, IFIT2, IFNA2, IFNA5, IL2RB, INAVA, INSL4, JAK3, JMJD6, JPH2,
JPT2, KCNE4, KCTD2, KIAA0040, KIAA0586, KIAA1661, KIF18A, KIF20B, KIF2A, KIFBP, KIR2DL4, KLK2, KRT35, KRT8, KRTAP9-9, KSR1, LAMP2, LARP4B, LGALS13, LINC00260, LINC00472, LOC100127886, LOC100130741, LOC100131532, LOC80054,
LRP1, LUC7L2, MADD, MAGEA11, MAP1B, MAP2K4, MAP4, MCFD2, MED9, MET, MGC4859, MIEF1, MIIP, MKRN2, MROH9, MRPL13, MRPL40, MRPS18A, MTHFD1, MTMR12, MTR, MYDGF, MYO9B, NAGLU, NDRG3,
NDUFA9, NEU2, NFIL3, NIPSNAP1, NKG7, NLE1, NOL8, NOL9, NOP14, NOS3, NPAS2, NPPA, NR2F6, NXN, OGG1, OR10C1, OR2F2, OR3A2, PANK4, PDGFB, PFKL, PFN1, PHKG2, PLEKHH3, POLR1D,
PPP1R11, PPP1R12A, PPP1R3A, PPP4R4, PPY2P, PREX2, PRKAG2, PRKCA, PRPF4, PSEN2, PSMB5, PSMD1, PSMG1, PTPRJ, PURG, PXN, PYCR1, QPCTL, R3HCC1, RAG2, RANGAP1, RASA3, RETREG3, REXO4, RIPK2,
RPL30, RPL9, RPS12, RPS13, RRBP1, SCNN1G, SDC1, SERGEF, SH3BGRL3, SIGLEC8, SLC16A8, SLC25A42, SMAD6, SMAD9, SMAGP, SMIM2, SNHG20, SOX1, SPAG7, SPATA2, SRRM1, SRRT, SRSF11, STAG1, STK25,
SUPT3H, SYDE1, TACC2, TACSTD2, TAPT1, TBC1D29P, TBX4, TCF3, TERF1, THEM6, THNSL1, TIMM17A, TIMP1, TMEM248, TNFSF11, TNFSF18, TNNT2, TRAF2, TRAV8-3, TRDN, TRIM66, TRPC3, TRPM1, TSFM, TUBA1A,
TUBD1, TUFM, TXLNG, UBR4, UBTD1, UCP3, UMPS, UNC119B, VSTM4, VSX1, WNT16, YWHAH-AS1, ZBED2, ZBP1, ZBTB22, ZDHHC18, ZNF157, ZNF280A, ZNF385D, ZNF460, ZNF512B, ZNF668, ZNF696, ZNF7, ZNF783
